Organism: Homo sapiens
Source: Enrichr library LINCS L1000 Chem Pert Consensus Sigs
Set type: genes differentially expressed after treatment with a drug or compound
Resource: https://maayanlab.cloud/sigcom-lincs/#/Download

Up-regulated or higher (249):
ASB13, RGS2, EPB41L4B, SERPINF1, EIF5A, PACS2, CEBPD, GNG11, ACOT9, AQP3, FADS3, PIK3R1, SYNE2, SFTPD, TRIM29, S100A9, CYP4B1, MRPL15, MAOA, CFD, ITPR3, CHIT1, SYNGR2, ZFP36, NAT1,
CYBRD1, GLUL, RPL29, MSRB2, NFKBIA, P2RX5, IFITM3, FDX1, STXBP6, ATP5F1D, SPAG4, POLR1D, DCN, CD163, AHNAK2, CSTA, FOXN3, LTF, PGC, PER1, SYBU, ABHD17A, SERPINE1, SSBP2, LYRM1,
PLIN1, EIF1AY, IMP3, PDLIM1, RPP38, MYLK, DAAM2, ARNT2, CASP2, CLNS1A, PON3, UBE2E3, MKNK2, MT1E, CEBPB, R3HDM4, KRT14, NAMPT, BST2, NXN, FAH, APBA2, IL1R2, SLC31A2, PTGER4,
DCT, PLA2G4A, CILP, CCNE1, MT1X, ABLIM3, CCDC69, VSIG4, DEPTOR, GPRC5A, NOL3, FMO5, PHB2, GCHFR, MAMLD1, CRTC3, ATAD2, NNMT, MYO5C, EIF2S3, TMT1A, CYB5A, CFH, TGFBR2, KRT5,
HNRNPL, UQCR10, RETSAT, BIRC3, MTUS1, ADARB1, IGLL1, OSBPL1A, TSC22D3, EMP2, CTNNB1, PSMD6, CCL20, AREG, ADRB2, RARRES2, DTX4, MUC1, MPZL2, ADH1B, C3, FGG, IL18, TXNIP, CHST15,
ACSL1, PTGDS, ZBTB16, MME, IFIT5, MCL1, F3, DDIT4, SLC39A4, SQOR, HEBP1, TMEM243, RGCC, AKAP12, FASN, SFTPB, RRAS2, SIK1, SERPING1, PLEKHF2, CPM, VAV3, TMC5, JAG2, EMP1,
IRX4, CAPN1, MICALL1, FBLN1, DUSP1, C1QB, CDC45, STIMATE, ABHD6, PDK4, SLC37A4, MYBL2, PCSK6, SNRNP25, ASS1, PTPRM, PLTP, TAGLN2, GTPBP8, FABP6, SLC46A3, CAV2, OGFOD3, SGK1, HOPX,
LOX, KLF9, DEPP1, DHRS7, ADI1, AGL, SCNN1A, SAR1B, ANXA4, PPP1R3C, POLR2E, CCN5, TMEM45A, NMU, DERA, PROS1, SNCG, HSD17B11, IRS2, KCNS3, SLC2A4RG, STUB1, PPL, RFTN1, IFITM2,
LPCAT1, TMEM134, SFTPA2, FSTL3, FXYD1, SLPI, FPR1, MBD2, MAP3K7CL, OXA1L, SLA, RPS4Y1, CIAO3, SDC4, FOXO1, RIMS3, CXCL13, TMSB15A, SOD2, C1S, RFC2, DKK1, CDCA4, FKBP5, HCLS1,
HDDC2, C1R, CP, POLR2L, SNRK, CLEC2B, S100A8, GADD45B, CDKN2A, CAV1, IFT57, STK39, ASAH1, SPTSSA, ASL, PRKAG2, IFITM1, SESN1, SHC1, MET, SDC1, RPS6KA2, HMGN3, DMBT1

Down-regulated or lower (246):
ABCC5 ABHD2 ACAT2 ACKR3 ADAM10 ADGRG1 AGR2 AHI1 AKR1B10 AKR1C1 AKR1C2 ALDH8A1 AMACR AMIGO2 ANKRD10 ANO1 ANXA6 AOPEP APOA2 APOBEC3B ARL4C ASCL1 ASPM ASXL2 ATP2B4
ATP8B1 ATXN1 AZU1 BAG2 BAMBI BCAT1 BCHE BEX1 BPGM BPHL BTBD3 CADM1 CALB1 CALHM2 CAP2 CAPN2 CBR3 CBX5 CCL2 CD58 CD8A CDC20 CDH2 CEACAM1 CEACAM5
CHD9 CLEC11A CLIC1 CNIH3 COLEC12 COTL1 CST1 CTNNA1 CTSL CX3CR1 CXCL3 CXCL6 CXCL8 CYP1B1 DAAM1 DCUN1D4 DIRAS3 DOK5 DSTN DUSP4 DYNC1LI2 E2F2 EFNB2 EIF4G3 EMX2
ENC1 ENPP1 EPB41L2 ESR1 FBXW12 FGF13 FGFR1 FKBP11 FKBP14 FN1 FOSL1 GATA6 GLIPR1 GPRC5B GPX2 GRB10 GSTM3 HAS2 HAUS2 HBD HBEGF HERPUD1 HES1 HMOX1 HOMER1
HSP90B1 HSPA1A HSPA5 HSPA6 HSPB8 ID4 IER3 IGFBP3 IGFBP4 IGFBP5 INPP5F INSM1 ITGAV ITM2C ITPRID2 JAG1 JAM3 KIF14 KIF5B LAMC2 LBH LIPG LONP2 LPXN LXN
LY6D LYPD1 MACF1 MAF MAGED2 MAP1B MARCKS MARCKSL1 MAST4 MATN2 MDK MED1 MID1 MMP10 MMP12 MPPED2 MSANTD2 MSX1 MTCH1 MTF2 MYL6B MYO10 NAP1L2 NAP1L3 NCALD
NDRG4 NEK7 NFASC NFAT5 NKX2-2 NLGN4X NPAS2 NPIPB3 NR1D2 NR4A2 NRCAM NTRK2 NTS PAPSS2 PBX1 PCDH8 PCSK1 PDLIM3 PDLIM5 PDZK1 PEG3 PENK PER3 PHLDA1 PIK3C2B
PLCB1 PLK2 PNMA2 PROM1 PRUNE2 PTBP2 PTN PTPRD PTPRN2 PTX3 QPRT RAP2A RBM34 RBP1 RHCG SATB2 SCG2 SDC2 SELE SERPINE2 SFRP1 SFRP4 SLC14A1 SLC16A4 SLC2A1
SLC2A10 SLC39A6 SLC7A11 SMAD3 SOWAHC SOX17 SOX9 SPP1 SPRR2B SPRR3 SQSTM1 SUSD4 SYNJ2 TARBP1 TARP TBL1X TCN1 TENT5A TFF1 TFF3 TGFBI THBD THBS1 THBS4 TLE4
TM4SF1 TOX3 TPBG TRIB2 TRIM9 TRPS1 TUBB2A TUBB2B UCHL1 UPK1B VEGFA VLDLR WWTR1 ZBTB20 ZMIZ1 ZMYM2 ZNF160 ZNF266 ZNF587 ZNF721 ZNF83

Set: Dexamethasone-Acetate
